IGSF3
Homo sapiens, Harmonizome dataset LINCS L1000 CMAP CRISPR Knockout Consensus Signatures

immunoglobulin superfamily, member 3.  (NCBI Entrez Gene Database, 3321)

Link: https://ncbi.nlm.nih.gov/gene/3321
Set type: gene perturbation
Association: gene-gene associations by differential expression of gene A following perturbation of gene B
Measurement: gene expression by L1000 assay

Increased expression (249):
PLAAT3, MET, NEAT1, TPSAB1, PTGS2, G0S2, CHAC1, VEGFA, PLK2, FTH1, GADD45A, PILRB, CXCL13, CXCL8, PGGHG, GOLGA8A, HSPA1A, CXCL9, MMP1, SPON2, SLC38A1, STK26, AMIGO2, DSP, H2BC12,
SKIC2, RND3, IER5, MIR22HG, SLC20A1, ANKRD11, CCNL2, ENAH, NOTCH2NLA, TPP1, GNA11, EML3, GOLIM4, DDAH1, PERP, MXRA5, STC2, SLC3A2, CTSA, JMJD6, FNDC3B, KLRK1, CRISPLD2, BRD4, MICAL2,
GSDMB, NT5E, KCTD5, TFPI2, SMAD7, PNN, GPNMB, PPFIA1, SMURF2, USP47, PXDC1, TNFRSF10B, NDUFV1, COMP, ATG2A, DKK1, HSPH1, KRT14, FKBP11, MMP9, ZBTB18, DEGS1, SQSTM1, TIMM22, NAV2,
PLA1A, DKFZP586I1420, GZMA, POU2AF1, PLAAT4, LRFN4, AMOTL2, TUFT1, APOD, TPM1, SLC7A5, AP3D1, AGRN, IGF2R, CXCL10, E2F3, SNRNP70, INPPL1, ARHGEF12, KANK1, ASS1, HTRA1, TSPAN4, WARS1, IDO1,
JCHAIN, REXO2, HAUS3, PRSS23, PLXNA1, TNS3, ZNF281, SUGP2, NSUN5P1, GREM1, CAMTA2, CLCN7, H2BC5, AKAP8L, CDK11A, MAN2C1, LTBP2, RNF6, SENP6, CCL19, INPP4B, NPC1, MBL2, PTK2B, IRS1,
FBLN2, SLC35D1, TAP1, AKAP9, SUSD6, DVL1, PUM3, CCDC86, GLA, CDK5RAP3, AREG, LOXL1, TAX1BP3, SAFB2, NKG7, SLC7A8, MYC, CCNA2, SLC39A14, PIEZO1, GAS6, STK25, SCGB2A2, ARHGEF2, EIF5B,
STX3, HMOX1, PLCB3, NVL, ZSWIM8, CFB, HIP1R, SLC4A2, CST7, SGK1, NADK, DNAJC2, RANGAP1, AZU1, ESF1, SFN, SNAI2, PICALM, LRPAP1, TRIO, ALDH8A1, YBX3, PLXNB2, NOTCH1, CEL,
MAPK8IP3, ARPC5L, SPATA20, LMNA, DNAJB2, TSC22D2, GARS1, NXF1, PHLDA2, ACSL5, FBLN1, SERPINH1, INHBA, FAM50A, TLE1, IGHMBP2, ENGASE, KRT8, SULT1C2, SPAG9, COL16A1, CST1, EGR1, COL7A1, SCPEP1,
CTSK, LUC7L3, IRF7, P4HTM, EFHD1, TXLNA, TP53BP2, SRPK1, PRRC2C, DAAM2, NCF1C, MTCL1, SH3BP4, KRT7, BIK, OGT, CCN3, LSM5, KMT5B, CROCCP2, MXRA7, BRD2, CEBPB, DUSP5, GRN,
GBA1LP, NSMF, XCL1, ITPR3, SLC7A1, SLC36A1, SPOCK1, SIK1, ALOX5, GNL2, ACADVL, DYNLL1, RRAGC, SRRT, SDC3, CXCL14, SERPINB2, RAP2B, TGFB1I1, ADIRF, TES, PLEC, PRKCI, TNK2

Decreased expression (248):
COG7, DLK1, MAL, SSBP2, FABP7, WASHC4, ACAT2, ASCL1, CXCL12, PCSK1, NPTX2, CEACAM5, PEG3, CSTA, CLDN10, UQCRC2, CPE, NEBL, DPYD, SNAP25, ARID4A, TPM4, SKIC8, SCNN1A, COMMD10,
FXYD6, C7, CHGB, PTPRN2, KRT13, BIRC5, TFPI, DLST, MSMO1, GUCY2C, NREP, NR2F2, ME2, SYT1, DHRS3, CARMIL1, CDC42, ALDH1A2, TRMT2B, ZNF652, ASH2L, PCSK1N, CARHSP1, SLC35A5, IL10RB,
SELL, BEX1, ESD, PLPBP, GYPC, NUDT21, POLE2, RETREG1, LPAR6, RBBP4, PLIN3, DNTT, ABHD10, ZBED8, STMN2, GPC3, ATP5F1C, LGALS13, MSMB, CRABP2, IFT52, TSPAN31, MEN1, TNFSF10, PRMT1,
RNASEH2A, FABP5, GEMIN2, NME4, BPIFA1, OLFM1, DOK5, SPRR3, MLF1, ANG, PBX1, BCL11A, SPARC, EIF5A, MAGT1, CPVL, CETN2, NDUFS4, CD200, RMND1, DDX11, CD164, NDN, GAP43, DMD,
POLR2I, MAP2K6, EEF1A2, TAF9B, ABLIM1, PEX2, PDE4B, TUBA1A, SELENOP, CHEK2, SORL1, CRIP1, RPRD1A, LAPTM5, TFF1, PLN, CNOT8, MED6, ASF1B, CAND1, PITX1, ACOX2, FHL1, WDR7, RARRES1,
ARPC5, NDFIP1, HBB, ADORA2B, AURKB, SDC2, PDHB, ATP5PD, NTS, DCTN4, CEP15, HEY1, PLP1, FABP4, RLIG1, UBE2N, B3GALNT1, GATC, KCTD12, GNAQ, TSPAN6, FKBP5, ARL3, PEX3, DAZAP2,
RGS10, PRKCQ, EXOC5, CD302, HOXC6, OIP5, EIF4EBP1, SCGB1A1, KIF20A, PHACTR4, SPC25, MYCN, GDI2, SRP72, HSPD1, CCNG1, TDP1, PRUNE2, NR2F1, LEPR, CYC1, SOBP, NUP37, MDFIC, TCEAL2,
SELENOT, NLGN4X, UGP2, HADHA, PADI2, DCHS1, GINS2, YIPF5, MAGEH1, PBK, KCNK3, SSR3, MDH1, B3GNT2, TMEM100, HPF1, RPA3, ADRA2A, MEOX2, MRPL42, STATH, SUSD4, APOO, LTA4H, DLGAP5,
EIF3K, IGFBP2, FMO2, ELAVL4, SNX10, RNF130, CASP2, MSR1, EIF3I, ARL1, ANOS1, FAR2, CDCA3, NDUFAB1, PAFAH1B3, LY6D, IDH2, PDE6D, FTO, ALDOC, NPR3, B4GALT6, ALDH9A1, LCP1, DHRS2,
SPINK5, ATRAID, PROM1, FCGBP, GLTP, PRDX2, NPM1, GASK1B, PCLO, CRIP2, COX6B1, NIPSNAP1, PELI2, ARMCX1, RPS6KA1, GLIPR1, MUC5AC, GUSBP3, NRN1, HSBP1, PAPSS2, EAPP, MGP
